Organism: Rattus norvegicus
Source: Enrichr library DrugMatrix
Set type: genes differentially expressed in rat or human cells and tissues after a compound
Resource: https://ntp.niehs.nih.gov/drugmatrix/

Up-regulated or higher (281):
Cxxc5, LOC120101643, Cdc42, Pola2, Paics, Lzts2, Bmpr2, Ahdc1, Psme1, Ube2j2, Abi1, Alb, Oas1b, Popdc2, Mtus1, Plpp3, Txlnb, Fads3, Herpud1, Cd47, Irf1, Gpc1, Pgap6, Ccng1, Psma4,
Tln2, Atp2b1, Sertad2, Gpr21, Mgp, Dst, Jtb, Sgcb, Parp14, Cyp2e1, Lamp2, Vdac3, Ppp3ca, Ints13, Ptgds, Slc25a30, Mef2a, Cldnd1, Rab8b, Kmt5a, Pgap2, Ndufb11, Rbm25l1, RGD1309362, Ifit1,
Qki, Cd63, Alcam, Bhlhe41, Cpt1b, Dcn, Fitm2, Rcor1, Fkbp1a, Sh3bgr, Hp, Rabl6, C1qc, Klf6, Irf9, Alas2, Pdlim5, Vps51, Camk2g, Mrpl18, Serpina3c, Psmb9, Stat2, Papola, Daam1,
Scn7a, Tsn, Cd36, Klf9, P4ha1, Klf4, Ifit3, Shisa5, Ldb3, Mfn2, Clic2, Sdhd, Magt1, Zfp36l1, Hspa5, Ppp1r18, Irf7, Tsc22d4, Agrn, Tdrd7, C1qbp, Lmo4, Aoc3, Ddx6, Ifit2,
Cyp2c6, Psma6, Maf, Cdc50a, Ndufaf8, Add3, Laptm4b, Hip1, Hspb7, Pdlim3, Cavin1, Cd14, Loxl2, Pcmtd2, Hacd2, Cox5a, Usp18, Palm2akap2, Cisd1, Stat1, Cxcl9, Ghdc, Lman1, Cmtr1, Nnat,
Itm2c, Mrpl45, Msi2, LOC100910973, Pcca, Hspb6, Rsad2, Snrpel1, Hnrnpm, Inhbe, Lsm12, Igfbp5, Anp32e, Tceal9, Rpl12, Copz1, Mgat3, Tgm2, Oxr1, Hmga2, Phlda1, Apoe, Helz2, Tacr1, Stat3,
Cpd, Acaa2, Secisbp2l, Baat, Trim5, Trex1, Gbp2, Acsl1, Rtn4, Irf2bpl, Sulf2, Apoc1, Cdo1, Sln, Hadhb, Rxrg, Arhgef12, Tmem50a, Csrp3, Tle5, Pccb, Ccdc86, Hspa8, Desi2, Ergic1,
Mmp2, Etnk1, Bpgm, Rps6, Ube2l6, Myadml2, Tor1aip1, Cacna2d1, Npm1, Trappc5, Ybx3, Ccl2, Cbx6, C2, Tmed7, Usp2, Psme2, Stt3b, Map2k1, Arl6ip5, Npc2, Ube2b, Oasl, Jade1, Glul,
Ucp1, Banf1, Eif3a, Galnt2, Ehd4, Serpini2, Cxcl10, Cryab, Pnpla2, Msl2, Mylk3, Stx7, Abcc1, S100a4, Ccnt2, Ccnd2, Gc, Casq2, Wbp1l, Oas1k, Rgs4, Rnf166, Tcf4, Fhl1, Cisd2,
Mgst1, Rnase4, Txn1, Ddc, Tob2, Pttg1ip, Hrg, Zbtb7a, Gnao1, Lgals3bp, Slc25a4, Anp32a, Pts, Shmt2, Med1, Pecr, Glod5, Ldha, Cpne3, Cnp, Penk, Adora3, Nf1, Tcp1, Xirp1,
Ca3, Gda, Nfib, Ybx1, Rps11, Kcnk3, Dlat, Samd9, Scn4a, Sult1e1, Egln1, Ak3, Churc1, Srrm2, Tmed9, Efr3a, Mrpl43, Irgm, Ddx24, Mfap5, Inha, Cmpk2, Myo9b, Rgs5, Map3k12,
Sp110, Ttn, Acadl, Mtdh, Cdh13, Tpt1

Down-regulated or lower (319):
Mbd3 Spink8 Hmgn1 Uqcrc2 Ndufs6 Rps15 Depp1 RT1-Da Card19 Oxa1l Sesn1 Dram2 Immt Pcsk6 Rbm39 Marchf6 Rps10 Ubxn6 Col4a1 Lage3 Wdr1 Lmcd1 Fam120a C20h6orf136 Fermt2
Tnfsf12 Uqcrh Wbp2 Slc12a7 Lsm5 Echs1 Ptgr2 Mrps35 Plcg1 Ndufa3 Anapc11 Myadm Tomm22 Trim35 Cavin3 Rpl32 Cops9 Plpp7 Rpl29 Atp5f1c Rps8 Plec Mmrn2 Selenow Ndufb8
Nudt3 Timp4 Psmb3 Fblim1 Tubb5 Adprhl1 Tmem14c Calm3 Ppp1ca Btbd1 Rnf7 Htra1 Tmem65 Hspb8 Ndufv2 Grpel1 S100a16 Hspe1 Tbca Cd74 Cs Smim7 Ca14 C18h18orf32 Dhrs11
Decr1 Schip1 Tns1 Nipsnap1 Cstb Ibsp Selenop Prdx1 Zfp638 Gdi2 Rpl23 Ran Col6a3 Akr1a1 Acat1 Kgd4 Shank3 Pdk1 Cox7b Rmnd5a Cox7a2l Cog2 Chpt1 Lias Ccdc47
Tpm1 Sox18 Fam89b Cuta Mpc1 Pde4dip Ngdn Pole4 Cox8b Vps29 Rps19 Mlip Tmem41a Sert1 Tmem134 Tnni3 Mdh2 Phldb1 Nploc4 Ctbp1 LOC685548 Mrps25 Mybpc3 Pacsin2 Pklr
Vegfa Slc48a1 Ndufa5 Copa Adamtsl4 Pnrc2 Abca1 Fmc1 Ostf1 Ckm Lix1l Tmpo Ldhb Agl Ndufb5 Ttc1 Mavs Pln Gstp1 Coa5 Etfb Prdx2 Mrps23 S100a1 Snx3
Ppp1cb Timm10 Hcfc1r1 Pkdcc Cox14 Ap1s2 Pdp1 Nlgn2 Luc7l2 Atp1b1 Sub1 Eef2 Raly Slc35f5 Samm50 Akt2 Ehd2 Lamp1 Cidea Nap1l4 Usp5 Mtch2 Habp4 Rps3a Tuba1b
Pdlim1 Tnni3k Gpcpd1 Hrc Tmem82 Acy1 Coq10a Hhatl Lamtor2 Mrfap1 Hk1 Actn2 Sdcbp Mrps14 Lynx1 Bckdk Scoc Higd2a Micos10 Rps17 Sptbn1 Rtl8a Uncx Atp5mc2 Hipk1
Urod Chchd3 Zeb1 Prc1 Msrb1 Atp5mf Akt1 Rexo2 Kiaa1191 Pth2r Larp4b Mrpl42 Psmb7 Btf3 Khk Nnt Dnaja2 LOC690109 Mrps9 Bola3 Sorbs1 Hfe Acads Smad5 Rab11b
Lamtor1 Sparc Acadm Atp5f1d Tubb4b Cycs Gnat3 Vegfb Ugp2 Rps20 Scp2 Fhl2 Septin2 Atp5po Slc38a2 Ddit4l Rab11a Mrpl9 Atp5mc3 Nudt4 Fth1 Tsc22d1 Cav1 Rpl6 Ppp1r3c
Trim72 Tmem38a Akr1b1 Dennd5a Eef1b2 Dennd2b Smyd2 Rnf10 Mrps24 Rere Fabp4 Trim63 Atp5mc1 Pkig Sirt5 Apoo Nrep Dhrs7c Fundc1 Rhot1 Hadh Zfp330 Mrpl28 Gnb1 Clu
Cdk19 Bsg Ywhah Lmod2 Rbis Tcea3 Sparcl1 Ppp1r14c Slc25a3 Dnpep Tcp11l2 Ccni Zfand6 Ltbp4 Mmp15 Ppa1 Sccpdh Anapc5 Myh9 Araf Hprt1 Cmbl Macrod1 Psmd12 Phb2
Ndufb10 Ndufb7 Acadvl Gspt1 Rpl10 Me3 Ndufs7 Cox6a2 LOC312678 Plxnd1 Maf1 Atp5f1a Serf2 Popdc1 Selenof Lamb1 Crat Anxa5 Stmn1

Gene list: Prednisolone-184 mg/kg in Water-Rat-Heart-1d
